# C1ORF61

Organism: Homo sapiens
Source: Enrichr library LINCS L1000 CRISPR KO Consensus Sigs
Set type: genes differentially expressed after knockdown, knockout, mutation or overexpression of the named gene
Resource: https://maayanlab.cloud/sigcom-lincs/#/Download

Up-regulated or higher (246):
ABCG2, ADAM10, ADM, ADPRM, AKR1C2, AKT3, ALDH5A1, AMIGO2, ANXA1, ASS1, ATF3, ATP6V1C1, ATP6V1G1, AVPI1, BCAS1, BCL2A1, BMP4, BTG1, BTG3, CALB1, CAMK2N1, CAPN2, CAST, CCN2, CCNB1IP1,
CCNG1, CD3D, CD55, CDH1, CDKN1A, CEACAM1, CEBPB, CEMIP, CFB, CHAC1, CHMP5, CHP1, CHST11, CITED2, CKS2, CLC, CLDN3, CLDN7, CLDN8, CLEC2B, CNIH4, COBL, COG7, CRK, CST1,
CTH, CTSS, CXADR, CXCL13, CXCL3, CXCL8, CYTIP, DAAM1, DCLRE1C, DDIT3, DEFA4, DENND1B, DKK1, DNAJA1, DNAJB1, DNAJB9, DSG2, DUSP4, EFHD1, EGR1, ELANE, EPB41L4B, EPCAM, ERAP2, ERBIN,
ERGIC2, ERP44, ESRP1, EXOC5, F2RL1, FAS, FAXDC2, FNDC3B, GABRP, GADD45A, GALNT3, GATA6, GDF15, GPM6B, GPRC5A, GSTZ1, HERC6, HERPUD1, HMOX1, HS2ST1, HSD11B2, HSPA1A, HSPA2, HSPA6, HSPB1,
HSPD1, HSPH1, HTATIP2, IER5, IFI27, IFI44L, IFI6, IFIH1, IFIT1, IFIT2, IFIT3, IL6, IL6ST, INAVA, INHBA, ISG15, ISG20, ITM2C, JAG1, KANK1, KLF6, KLHL24, KRT20, KRT81, LBH,
LCN2, LEPROT, LITAF, LMO2, LXN, LY75, MAFG, MAN1A1, MAP1LC3B, MARCKS, MFAP3L, MICAL2, MKNK2, MMP12, MNAT1, MPHOSPH8, MPO, MX1, MYO1B, NAB1, NELL2, NMD3, NMI, NMRK1, NT5E,
NUDT4, OAS1, OAT, OFD1, OPTN, OSBPL2, OSR2, P4HA2, PELI1, PIP5K1B, PLSCR1, PMAIP1, POSTN, PPA1, PPP1R15A, PRNP, PROM1, PSAP, PSAT1, PTBP3, PTP4A1, PTPRK, QRSL1, RAB11FIP1, RAD23B,
RBMS1, RCAN1, REL, RELB, RIPK2, RNASE3, RNFT1, RPS27L, RRAGC, RRAGD, RRAS2, RSAD2, RSL1D1, RTCA, S100A10, S100A12, S100A7, S100A8, S100A9, S100P, SAMD9, SAT1, SCNN1A, SCYL2, SEC62,
SERINC1, SERINC5, SERPINA1, SERPINA3, SGPP1, SH3GLB1, SH3YL1, SLC2A5, SLC30A1, SLC38A2, SLC6A14, SLC7A11, SMPDL3A, SP100, SPATS2L, SSX1, STAT1, STC1, TACSTD2, TCF7, TDRD7, TENT5A, TEX10, TF, TGIF1,
TIPARP, TMPRSS2, TNFAIP3, TNFSF10, TRIM22, TSC22D1, TUBB2A, TXN, UBE2L6, USP18, UXS1, WAC, WFDC1, WIF1, YPEL5, ZG16, ZKSCAN1, ZMAT3, ZNF277, ZNF281, ZNF91

Down-regulated or lower (247):
MOXD1, ANPEP, HSPB7, ABCC4, RNPS1, DLK1, CDCA4, HLTF, CSK, LIG1, THYN1, SUB1, WDR7, CRIP2, TMEM45A, DICER1, PLAGL1, PMVK, TRIP13, PIMREG, CP, VPS72, PPP2R1A, TSPO, NSG1,
NES, FANCL, PFKM, KIF4A, GSTM3, STK25, AKR7A2, GBE1, MTA1, METRN, PDGFRL, FIS1, MMP2, SRM, KRT13, SLC25A1, MEIS2, CCL19, BCAT2, NMU, KIF20A, WDR13, SLC25A4, PAFAH1B3, PEG10,
LGALS1, LRP1, MUC5B, EFHD2, LDOC1, KCNK3, RTN2, PRKAR2B, TIMP3, ZWINT, KDM5D, BEX3, AUTS2, IMPA2, KIAA0930, COLEC12, HMG20B, CHI3L1, PHGDH, PLCB3, BIRC5, QKI, SACS, KRT6B, MFAP5,
LBR, DNAJA3, LUC7L3, NAA40, SNCA, WASF1, FGFR3, ANP32E, CDC42BPB, HOPX, HACL2, ADAMTS3, SLC25A11, SPRR1A, SKP2, LSM4, EIF1AY, PMF1, ETFB, SSBP2, TUBA1A, GJA1, PFAS, ACTL6A, LPCAT1,
NPY, NUCB1, ESPL1, DCXR, HDAC6, SLC4A4, ASF1B, CPQ, TMEM106C, GSTA4, PPP1R14B, AP2S1, AHNAK2, TK1, TFF3, SEMA3C, RPA1, ACADVL, ZFHX4, PLSCR3, TWIST1, OGFOD3, HYOU1, NSD2, FLOT1,
MFAP2, SHOX2, INSIG1, POLA2, KIF1B, MLEC, DDR2, GGA1, TMEM147, RPS4Y1, BTK, DZIP1, INTS1, NUDT11, GUSB, WDTC1, PCOLCE, NT5DC2, HMGCS1, PIP4K2B, KRT14, P4HTM, TACC3, GTSE1, AMD1,
TTN, SDC2, SUPT16H, KIF18B, TPI1, TPM2, CDC25B, NME3, PLTP, CCNF, LOXL1, FEN1, ATP5F1D, MYOM1, PRKDC, GAS1, SFRP1, CD320, TAGLN, BAD, OXCT1, NETO2, FSD1, TMEM165, CTBP1,
PAFAH1B1, AURKB, AKT1, ADO, ADAMTS1, LRBA, REEP1, TMEM164, PRPF8, SLIT2, RNASE1, RYR1, SMARCA4, TMSB15A, PDGFD, PCGF2, CALR, TRMT5, MEOX2, INPP5A, FOXM1, PNPLA6, TFF1, ELN, C1R,
TIMM17B, PTP4A3, CCNB2, METTL17, TNNT1, GAL, PI3, UBL4A, TPSAB1, HMMR, TCF4, USP48, ICMT, FADS2, BCAM, MB, IRAK1, UBA1, FBN2, FSTL1, TMEM14A, FABP4, PRC1, DHCR24, TMEM109,
GPX3, SMYD3, FADS1, EMP3, RTN1, MAT2A, TUBA4A, MCM5, HADH, PDGFRA, CST3, GAMT, ECI2, KIAA0232, EHD2, TIMM22, HMGN3, POLR2L, MYBL2, LTBP3, EEF1A2, SUV39H1
